Gene list: Tetrindole
Species: Homo sapiens
Database: Harmonizome dataset DeepCoverMOA Drug Mechanisms of Action
Link: https://pubchem.ncbi.nlm.nih.gov/compound/160019
Set type: drug perturbation
Association: gene-small molecule associations by differential expression of gene following small molecule perturbation
Measurement: protein expression by mass spectrometry

High expression (100):
AZGP1, PIP, APOB, F10, DNAH12, TMEM59, LAPTM4A, HMGCS1, NCOA4, ABHD2, FDFT1, FTL, SRR, BMERB1, DGKD, MFGE8, MAP1LC3B2, SERPINI1, LRP10, HAS3, LMBRD1, SCD, ITM2C, ACSS2, FGFBP1,
TACSTD2, INPP5J, TSPAN3, SLC38A2, MSMO1, IDI1, LYPD3, NDFIP1, PLPP2, APOE, MCL1, ATF3, HSH2D, NRP1, MYH7B, AREG, PLA2G6, TAX1BP1, TMEM200A, SC5D, NR4A2, DHCR24, SEMA3B, PROS1, LDLR,
ITM2B, LAMB3, LSS, HMOX1, CD63, LPIN1, MVK, IQCE, ISL2, B4GALT5, SQLE, F2RL1, S100A14, FRRS1, NT5E, STAB1, HGFAC, APLP2, SIK2, TINAGL1, MYH15, SQSTM1, TMEM94, GPAT4, PCSK9,
SEC11C, DHCR7, TPM4, PPP1R15A, CCDC158, CHDH, MEGF9, SPINT2, IFNGR1, CYP51A1, GINM1, ELK3, B3GNT3, PRF1, ACAT2, TNFSF9, SCNN1A, TNFRSF12A, F2R, ZNF430, TGFB1I1, RNF149, F5, COL14A1, IRF9

Low expression (100):
- DISP1 (dispatched RND transporter family member 1)
- FBXO31 (F-box protein 31)
- ACTBL2 (actin beta like 2)
- CEP63 (centrosomal protein 63)
- SLC35B1 (solute carrier family 35 member B1)
- SLC35A4 (solute carrier family 35 member A4)
- BCL2L12 (BCL2 like 12)
- FBF1 (Fas binding factor 1)
- CCN1 (cellular communication network factor 1)
- IFI30 (IFI30 lysosomal thiol reductase)
- ZNF600 (zinc finger protein 600)
- ASAH1 (N-acylsphingosine amidohydrolase 1)
- SYDE1 (synapse defective Rho GTPase activating protein 1)
- TRPM7 (transient receptor potential cation channel subfamily M member 7)
- ANKRD13B (ankyrin repeat domain 13B)
- ATXN7L3B (ataxin 7 like 3B)
- ESYT2 (extended synaptotagmin 2)
- COQ10B (coenzyme Q10B)
- EWSR1 (EWS RNA binding protein 1)
- PLIN2 (perilipin 2)
- TMEM231 (transmembrane protein 231)
- SIKE1 (suppressor of IKBKE 1)
- HINT3 (histidine triad nucleotide binding protein 3)
- PPT1 (palmitoyl-protein thioesterase 1)
- PHF1 (PHD finger protein 1)
- ARHGDIB (Rho GDP dissociation inhibitor beta)
- WHR1 (winged helix repair factor 1)
- CLN5 (CLN5 lysosomal BMP synthase)
- TESC (tescalcin)
- YIF1B (Yip1 interacting factor homolog B, membrane trafficking protein)
- HIKESHI (heat shock protein nuclear import factor hikeshi)
- COL1A1 (collagen type I alpha 1 chain)
- ZNF428 (zinc finger protein 428)
- NFE2L3 (NFE2 like bZIP transcription factor 3)
- TSPAN4 (tetraspanin 4)
- ZNF608 (zinc finger protein 608)
- RNASEH2C (ribonuclease H2 subunit C)
- ARMC7 (armadillo repeat containing 7)
- TICAM1 (TIR domain containing adaptor molecule 1)
- IGFBP6 (insulin like growth factor binding protein 6)
- EIF4EBP1 (eukaryotic translation initiation factor 4E binding protein 1)
- DNA2 (DNA replication helicase/nuclease 2)
- NAGPA (N-acetylglucosamine-1-phosphodiester alpha-N-acetylglucosaminidase)
- ELOF1 (elongation factor 1)
- DYNC2LI1 (dynein cytoplasmic 2 light intermediate chain 1)
- WDFY2 (WD repeat and FYVE domain containing 2)
- FARP2 (FERM, ARH/RhoGEF and pleckstrin domain protein 2)
- ZNF174 (zinc finger protein 174)
- SLC43A3 (solute carrier family 43 member 3)
- C14orf119 (chromosome 14 open reading frame 119)
- VAV1 (vav guanine nucleotide exchange factor 1)
- TSPAN31 (tetraspanin 31)
- COMMD9 (COMM domain containing 9)
- RPL26 (ribosomal protein L26)
- ZNF670 (zinc finger protein 670)
- SLC39A14 (solute carrier family 39 member 14)
- ZNRD2 (zinc ribbon domain containing 2)
- SCARA3 (scavenger receptor class A member 3)
- KDM4D (lysine demethylase 4D)
- TXN2 (thioredoxin 2)
- VSIR (V-set immunoregulatory receptor)
- PMF1 (polyamine modulated factor 1)
- C1orf50 (chromosome 1 open reading frame 50)
- DIPK2A (divergent protein kinase domain 2A)
- MED7 (mediator complex subunit 7)
- NFYB (nuclear transcription factor Y subunit beta)
- SNX16 (sorting nexin 16)
- ZNF76 (zinc finger protein 76)
- ATF6B (activating transcription factor 6 beta)
- COA7 (cytochrome c oxidase assembly factor 7)
- AKT1S1 (AKT1 substrate 1)
- PON3 (paraoxonase 3)
- CENPN (centromere protein N)
- EPHB3 (EPH receptor B3)
- HAUS7 (HAUS augmin like complex subunit 7)
- TCTN3 (tectonic family member 3)
- UBE2G2 (ubiquitin conjugating enzyme E2 G2)
- SIVA1 (SIVA1 apoptosis inducing factor)
- ZNF552 (zinc finger protein 552)
- LGMN (legumain)
- BRD7 (bromodomain containing 7)
- KLHL15 (kelch like family member 15)
- SP100 (SP100 nuclear body protein)
- DDX4 (DEAD-box helicase 4)
- BAIAP2 (BAR/IMD domain containing adaptor protein 2)
- NDRG2 (NDRG family member 2)
- AP1S2 (adaptor related protein complex 1 subunit sigma 2)
- METTL26 (methyltransferase like 26)
- SLC6A9 (solute carrier family 6 member 9)
- CIAO2B (cytosolic iron-sulfur assembly component 2B)
- GPN2 (GPN-loop GTPase 2)
- SLC3A2 (solute carrier family 3 member 2)
- NCKAP5L (NCK associated protein 5 like)
- FKTN (fukutin)
- TIPE1 (TNF alpha induced protein 8 like 1)
- HSD11B2 (hydroxysteroid 11-beta dehydrogenase 2)
- GEMIN7 (gem nuclear organelle associated protein 7)
- AJUBA (ajuba LIM protein)
- ARL2BP (ARF like GTPase 2 binding protein)
- CDK6 (cyclin dependent kinase 6)
